Pravastatin-1200 mg/kg in Corn Oil-Rat-Skeletal muscle-5d
Rattus norvegicus, Enrichr library DrugMatrix

Set type: genes differentially expressed in rat or human cells and tissues after a compound
Resource: https://ntp.niehs.nih.gov/drugmatrix/

Up-regulated or higher (252):
Terf2ip, Hadh, Fdft1, Dusp3, Tmem82, Nnt, Klhl41, Nomo1, Maf1, Eif2s1, Zc3h15-ps3, Cops9, Nudt4, Resf1, Psmc2, Vamp5, Nudt7, Pitrm1, Actn3, Obscn, Igfbp6, Cul3, Sertad1, Vdac3, Slc7a12,
Rere, Herpud1, Eif4ebp1, Dab2ip, Ltap1, Ampd1, Slc2a4, Fkbp5, Cbfb, Phlda3, Ifngr1, Klc1, Phospho1, Slc25a33, Egln1, Auh, Ankrd9, Spsb1, Efnb3, Aqp4, Agl, Plcd1, Adhfe1, Pik3ip1, Rmnd5a,
Pnpla2, Med1, Cops4, Ppm1a, Thbs4, Btf3, Cdv3l1, Ppp1r3c, Ipo13, Mylk2, Chac1, Psmd11, Myl11, Selenow, Coq10a, Plekhf1, Npm1, Tspan8, Mss51, Ndufa10l1, Pabir1, Eif5, Tmem43, Bag3, Rpl23,
Rrp7a, Adamtsl4, Aldh6a1, Gpha2, Acadvl, Ccni, Slc38a3, Myf6, Dync1i2, Ucp3, Zfp36, Atg101, Cox6a2, Ppp1cb, Bag2, Srsf5, Acat1, Kcna2, Dnajb6, Rnf139, Clpx, Cacna1s, Decr1, Rps17, Hectd1,
Cebpd, Tob2, Crot, Tcea3, H1f0, Trim63, Pcbp4, Psmb4, Echs1, Rps20, Wbp1l, Lgals3, Dst, Hspa8, Tsc22d1, Mlycd, Psma6, Acadl, Pdk4, Dusp2, Acy1, Ryk, Nek7, Pde4dip, Fabp2,
Ikzf5, Wbp2, Sypl1, Arrdc2, Tnks2, Lamp1, Fabp1, Ybx3, Nploc4, Rab11b, Cpt1b, Eci3, Dgat2, Crat, Cnppd1, Pfkfb1, Kmt2b, Cib2, Abhd14a, Ube2b, Tsc22d3, Amfr, Calm3, Vegfa, Tpm1,
Sorbs1, Tmem252, Dnaja2, Pxmp4, Pmvk, St3gal6, Pccb, Ppfibp1, Pgap6, Ube2g2, Sgcb, Net1, Ccn2, Acsl1, Abtb1, Cd36, Ypel3, Nsmf, Plpbp, Acadm, Glul, Clu, Nap1l4, Lyve1, Ipo7,
Akt2, Cd1d1, Ppm1b, Creg1, Hadhb, Bach1, Sparc, Gadd45a, Ddit4l, Sar1b, Mrpl41, Usp2, Ceacam9, Tcp1, Sesn1, Kgd4, Txlnb, Hrc, Ubl3, Fgl2, Plpp7, Per1, Il15, Pdp1, Klhl8,
Mrps23, Klf15, Eif5b-ps1, Msrb1, Rab21, Ece1, Psme4, Ndufv2, Btbd1, Me3, Txnip, Scnm1, Tln2, Kat2b, Pmpca, Klf9, Mrps35, Depp1, Klhdc3, Clta, Tcp11l2, Vps51, Tnc, Urgcp, Sult1a1,
Rps6, Cpt2, Psmd2, Psma5, Mustn1, Kpna3, Retreg1, Osbpl9, Nol3, Abi3bp, Enc1, Golga4, Suclg1, Mgp, Emc3, Pgm1, Igfbp3, Gpcpd1, Plcl2, Fam107a, Slc25a25, Gpihbp1, Ptp4a3, Tor1aip1, Plec,
Acaa2, Uckl1

Down-regulated or lower (347):
Tmem38a, Laptm4b, Atp6v1a, Dcn, Ndufb5, Nrep, Uqcrh, Idh3g, Akt1, Myh9, Rpl39, Fcna, Diaph1, Itpa, Copa, Fkbp1a, Cept1, Babam2, Mrpl17, Psme1, Sdhd, Ccl6, Ndufa3, P4hb, Mavs,
LOC690109, Armcx3, Dhrs11, Myot, Abra, Timm17a, RGD1561181, Iqsec2, Tpcn1, Micos10, Dnajc15, Pecr, Fez2, Marcks, Pcolce, Pcbp1, Mapk6, Bmal1, Lgals1, Rpsa, Col4a1, Canx, Atp5f1d, Dlat, Fhl1,
Mybpc2, Tpm4, Mpz, Rps6kb1, LOC685548, Slco2b1, Memo1, Myl3, Ca3, Cdo1, Gpc1, Gadd45gip1, Rpl32, Igfbp5, Gask1b, Smpd1, Rps15, C18h18orf32, Cox5a, Flna, Sh2b2, Wls, Dhrs7c, Lzts2, Rnpep,
Fam89b, Tmem50a, LOC100910973, Banf1, Col6a1, Dyrk2, Myadm, Bckdk, Snx3, Slc25a4, Nid2, Ppa1, Adgre5, Tnfsf12, Nlgn2, Arid2, Apln, Raly, Mrpl45, Hacd1, Mtch2, Mrps7, C13h1orf115, Cox10, Mdh1,
Tmem109, Pdlim3, Sub1, Thap4, Kmt5a, Pmp22, Coa5, Mbd3, Six1, Nme2, Sdhb, Tmed10, Acta1, Slc4a1ap, Uqcc2, Cavin1, Ubl4a, Sh2b1, Dusp7, Cav3, Sgta, Ndufb10, Cpa1, Gars1, Cdkn1c,
Map2k1, Inhbe, Stac3, Prph, Pgk1, Cd63, Bin1, Mrpl15, Mybpc1, Rhoc, Prxl2b, Sh3bgr, Ackr3, Aoc3, Tpt1, Rps11, Psme2, Nexn, Tubb5, Adsl, Cdh13, Mrps24, Col6a3, Tmem38b, Kansl2,
Cycs, Apoe, Cd74, Myh11, Ostf1, Popdc1, Tagln, Sod2, Cacng1, Trim72, Immt, Ehd2, Atp5mc2, Atad1, Cxxc5, Tmem14c, Rpl6, Bpgm, Tigar, Cxcl12, Eef1b2, Ppp1cc, Lmod2, Ciapin1, Dffa,
Rtl8a, Slc16a3, Ppp3r1, Ubqln4, Cope, Dennd5a, Mmp2, Rps8, Tjp1, Actn2, Itgb1bp2, Cox14, Hopx, Ldhb, Rps3a, Tspan12, Ntmt1, Ankrd10, Hspb6, Shank3, Phpt1, Ldhal1, Fth1, Snrnp27, Dot1l,
Cfl1, C20h6orf136, Cav1, Macrod1, Rpl10a, Fem1b, Dscc1, Etf1, Tuba1b, Serp1, Xirp1, Prkar1a, Hspb8, Bzw1, Vim, Maged2, Timm10, Ccng1, Tjap1, Col1a1, Mbp, Mrfap1, Mybph, Palm2akap2, Atp5mc1,
Acta2, Hikeshi, Ltbp4, Fos, Prdx2, Atp5pb, Gdi2, Ola1, Tmem126a, Tfrc, Ndufs7, Atp5po, RT1-Da, Ndufb11, Tpm2, Fitm1, Rps19, Isca1, Cisd3, Calm2, Atp1b1, Ugp2, Tceal9, Rarres2, Alb,
Septin4, Ldb3, Tubb4b, Nnat, Ndufb8, S100a16, Hbs1l, Chordc1, Pacsin3, Hhatl, Bola3, S100a13, Slc25a3, Hmgn3, Cryab, Abcb6, Plcd4, Ttn, Tppp3, Pfdn1, Ywhag, Eif4e2, Smtnl2, Anxa5, Arf4,
Popdc2, Bckdhb, Pgam1, Rrad, Uqcrc2, Alkbh3, Itga7, Stmn1, Uso1, Postn, Mrpl18, Ndufa5, Eef1g, Coq7, Mpc1, Emc10, Lmcd1, Hspa5, Col4a5, Eln, Sncg, Arl6ip5, Ap2m1, Selenof, Rab5if,
G0s2, Wdr1, Rxrg, Klc2, Mrpl42, Eif2s2, Tomm22, Mdh2, Jade1, Dynll1, Mrps16, Dnpep, Mrpl11, Plekhb2, Smarcd3, Lamtor1, Stbd1, Kmt5c, Orai1, Guk1, Klc4, Timm23, Alpk3, Wdr83os, Fbxw5,
Rpl12, Atp5f1c, Col5a3, Sert1, Mlip, Atp5mc3, Hrg, Triobp, Bsg, Ldha, Tsen34, Glod5, Ssr2, Tacr1, Timm13, Ccdc80, Tagln2, Fermt2, Gpbp1, Col5a1, Fam98a, Trim35
